BRD-K57080016_selumetinib_MDAMB231_3_h_1.11_um
Homo sapiens, Harmonizome dataset LINCS L1000 CMAP Signatures of Differentially Expressed Genes for Small Molecules

Set type: small molecule perturbation
Association: gene-small molecule associations by differential expression of gene following small molecule perturbation
Measurement: gene expression by L1000 assay

Increased expression (41):
1060P11.3, AKR1C2, BHLHE41, CLU, CRIP1, DHRS2, DLK1, ENPP2, GPNMB, GREM1, GUSBP11, H1-2, HLA-DPB1, HP, ID2, IFIT1, IGHD, IGHM, IGKV1-5, IGKV3-20, IGKV4-1, IGL, IGLJ3, IGLV1-40, IGLV2-23,
IGLV3-19, IL1R2, ITM2A, ITM2C, KRT19, MDK, MUC16, MZB1, NUPR1, PAPSS2, QPRT, SCYL3, SLC39A8, SYNE2, TMEM87A, TNFRSF17

Decreased expression (51):
PDE4B, DNAJC12, TLR4, PHLDA1, ELK3, CCN1, AMIGO2, TNFRSF10B, JUN, IER3, PLAT, STX1A, HBEGF, MAFF, SCD5, NR4A2, DUSP4, FOSL1, EPHA2, AREG, MCL1, HAL, THBD, SOX9, ETV5,
RND3, GJA1, CSRP1, CD24, CCND1, DUSP6, MYC, EIF5A, PHLDA2, CD36, EGR1, LGALS3BP, HOXA10, HMGA2, SPRY4, CX3CR1, PMAIP1, COL4A5, EREG, SPRY2, DUSP5, SLC20A1, S100A8, PFKFB3, ADRB2,
IER2
